Gene set: CPC009 A549 24H-BRD-K11611839-10.0
Species: Homo sapiens
Database: Enrichr library LINCS L1000 Chem Pert
Set type: genes differentially expressed after treatment with a drug or compound
Resource: https://clue.io/

Up-regulated or higher (63):
- TLR4 (toll like receptor 4)
- VIPAS39 (VPS33B interacting protein, apical-basolateral polarity regulator, spe-39 homolog)
- CETN3 (centrin 3)
- MTMR7 (myotubularin related protein 7)
- KBTBD11 (kelch repeat and BTB domain containing 11)
- TCF12 (transcription factor 12)
- ITSN1 (intersectin 1)
- ADAMTS8 (ADAM metallopeptidase with thrombospondin type 1 motif 8)
- ZFAND5 (zinc finger AN1-type containing 5)
- PRG4 (proteoglycan 4)
- PPID (peptidylprolyl isomerase D)
- KNL1 (kinetochore scaffold 1)
- IDS (iduronate 2-sulfatase)
- PRKCH (protein kinase C eta)
- ACTL7A (actin like 7A)
- CLU (clusterin)
- CHRM2 (cholinergic receptor muscarinic 2)
- BNIP3 (BCL2 interacting protein 3)
- LRP3 (LDL receptor related protein 3)
- FGA (fibrinogen alpha chain)
- PRPF18 (pre-mRNA processing factor 18)
- INHBE (inhibin subunit beta E)
- WASHC3 (WASH complex subunit 3)
- NR4A1 (nuclear receptor subfamily 4 group A member 1)
- ABCA6 (ATP binding cassette subfamily A member 6)
- CLCNKB (chloride voltage-gated channel Kb)
- NRIP3 (nuclear receptor interacting protein 3)
- IL16 (interleukin 16)
- DPYSL4 (dihydropyrimidinase like 4)
- ITGA4 (integrin subunit alpha 4)
- IMPG1 (interphotoreceptor matrix proteoglycan 1)
- TDRD3 (tudor domain containing 3)
- EHBP1 (EH domain binding protein 1)
- GJB5 (gap junction protein beta 5)
- CTSL (cathepsin L)
- HTR3A (5-hydroxytryptamine receptor 3A)
- NIPSNAP1 (nipsnap homolog 1)
- ALMS1 (ALMS1 centrosome and basal body associated protein)
- RTN3 (reticulon 3)
- TBC1D1 (TBC1 domain family member 1)
- NOS2 (nitric oxide synthase 2)
- HINT1 (histidine triad nucleotide binding protein 1)
- VCL (vinculin)
- PTPN13 (protein tyrosine phosphatase non-receptor type 13)
- ARHGAP19 (Rho GTPase activating protein 19)
- TAF7L (TATA-box binding protein associated factor 7 like)
- PRR5 (proline rich 5)
- SLC27A3 (solute carrier family 27 member 3)
- TANC2 (tetratricopeptide repeat, ankyrin repeat and coiled-coil containing 2)
- ARF6 (ARF GTPase 6)
- NCR3 (natural cytotoxicity triggering receptor 3)
- NRXN2 (neurexin 2)
- ITGA8 (integrin subunit alpha 8)
- ACSF2 (acyl-CoA synthetase family member 2)
- RENBP (renin binding protein)
- ULK2 (unc-51 like autophagy activating kinase 2)
- NFKBIB (NFKB inhibitor beta)
- LYRM1 (LYR motif containing 1)
- HMOX1 (heme oxygenase 1)
- IQCH (IQ motif containing H)
- CD27 (CD27 molecule)
- IGFALS (insulin like growth factor binding protein acid labile subunit)
- NPRL3 (NPR3 like, GATOR1 complex subunit)

Down-regulated or lower (119):
- ABCG1 (ATP binding cassette subfamily G member 1)
- ACAT2 (acetyl-CoA acetyltransferase 2)
- ACO2 (aconitase 2)
- ACOX1 (acyl-CoA oxidase 1)
- ACTG1 (actin gamma 1)
- ADM (adrenomedullin)
- ADSL (adenylosuccinate lyase)
- AGER (advanced glycosylation end-product specific receptor)
- AKAP13 (A-kinase anchoring protein 13)
- ANGPT2 (angiopoietin 2)
- APOB (apolipoprotein B)
- APOOL (apolipoprotein O like)
- ARFGEF1 (ARF guanine nucleotide exchange factor 1)
- ARHGAP25 (Rho GTPase activating protein 25)
- ARTN (artemin)
- ATF5 (activating transcription factor 5)
- ATF7IP (activating transcription factor 7 interacting protein)
- ATXN2L (ataxin 2 like)
- B4GALT1 (beta-1,4-galactosyltransferase 1)
- BABAM2 (BRISC and BRCA1 A complex member 2)
- BACE2 (beta-secretase 2)
- BAHD1 (bromo adjacent homology domain containing 1)
- BCL6 (BCL6 transcription repressor)
- BEND5 (BEN domain containing 5)
- BHLHE40 (basic helix-loop-helix family member e40)
- BOP1 (BOP1 ribosomal biogenesis factor)
- BTK (Bruton tyrosine kinase)
- C6orf47 (chromosome 6 open reading frame 47)
- CASP3 (caspase 3)
- CCL5 (C-C motif chemokine ligand 5)
- CCND3 (cyclin D3)
- CD1A (CD1a molecule)
- CDC14A (cell division cycle 14A)
- CDC42EP1 (CDC42 effector protein 1)
- CDK1 (cyclin dependent kinase 1)
- CENPM (centromere protein M)
- CGGBP1 (CGG triplet repeat binding protein 1)
- CLDN18 (claudin 18)
- CMPK1 (cytidine/uridine monophosphate kinase 1)
- COPZ2 (coat protein complex I subunit zeta 2)
- CORO1A (coronin 1A)
- CPNE3 (copine 3)
- CRCT1 (cysteine rich C-terminal 1)
- CREBBP (CREB binding lysine acetyltransferase)
- CREBZF (CREB/ATF bZIP transcription factor)
- CXCR4 (C-X-C motif chemokine receptor 4)
- CYB561 (cytochrome b561)
- CYB5B (cytochrome b5 type B)
- CYP2R1 (cytochrome P450 family 2 subfamily R member 1)
- CYP4A11 (cytochrome P450 family 4 subfamily A member 11)
- DBP (D-box binding PAR bZIP transcription factor)
- DCAF8 (DDB1 and CUL4 associated factor 8)
- DEPDC1 (DEP domain containing 1)
- DHRS9 (dehydrogenase/reductase 9)
- DHX32 (DEAH-box helicase 32 (putative))
- DNAJC6 (DnaJ heat shock protein family (Hsp40) member C6)
- DSCR4 (Down syndrome critical region 4)
- DTX3 (deltex E3 ubiquitin ligase 3)
- DUSP4 (dual specificity phosphatase 4)
- DYNLL1 (dynein light chain LC8-type 1)
- EHMT1 (euchromatic histone lysine methyltransferase 1)
- EIF2S2 (eukaryotic translation initiation factor 2 subunit beta)
- EPS8 (EGFR pathway substrate 8, signaling adaptor)
- ERAP1 (endoplasmic reticulum aminopeptidase 1)
- F7 (coagulation factor VII)
- FDFT1 (farnesyl-diphosphate farnesyltransferase 1)
- FEZ2 (fasciculation and elongation protein zeta 2)
- FGF23 (fibroblast growth factor 23)
- FKBP15 (FKBP prolyl isomerase family member 15)
- FOXJ2 (forkhead box J2)
- FSHB (follicle stimulating hormone subunit beta)
- FST (follistatin)
- FSTL3 (follistatin like 3)
- GABBR2 (gamma-aminobutyric acid type B receptor subunit 2)
- GART (phosphoribosylglycinamide formyltransferase, phosphoribosylglycinamide synthetase, phosphoribosylaminoimidazole synthetase)
- GAS1 (growth arrest specific 1)
- GHITM (growth hormone inducible transmembrane protein)
- GNG13 (G protein subunit gamma 13)
- GNPDA1 (glucosamine-6-phosphate deaminase 1)
- GTSE1 (G2 and S-phase expressed 1)
- GYG2 (glycogenin 2)
- GYPA (glycophorin A (MNS blood group))
- HS2ST1 (heparan sulfate 2-O-sulfotransferase 1)
- IL1B (interleukin 1 beta)
- INPP1 (inositol polyphosphate-1-phosphatase)
- KIF20A (kinesin family member 20A)
- LAMA3 (laminin subunit alpha 3)
- LIN7A (lin-7 cell polarity scaffold A)
- LINC01558 (long intergenic non-protein coding RNA 1558)
- LMX1B (LIM homeobox transcription factor 1 beta)
- MAMLD1 (mastermind like domain containing 1)
- MNAT1 (MNAT1 component of CDK activating kinase)
- NMT1 (N-myristoyltransferase 1)
- NPRL2 (NPR2 like, GATOR1 complex subunit)
- PCK2 (phosphoenolpyruvate carboxykinase 2, mitochondrial)
- PGRMC1 (progesterone receptor membrane component 1)
- PIN1 (peptidylprolyl cis/trans isomerase, NIMA-interacting 1)
- PLA2G4A (phospholipase A2 group IVA)
- PLEKHJ1 (pleckstrin homology domain containing J1)
- PLXND1 (plexin D1)
- PMPCA (peptidase, mitochondrial processing subunit alpha)
- PRB1 (proline rich protein BstNI subfamily 1)
- PSME2 (proteasome activator subunit 2)
- PSME3IP1 (proteasome activator subunit 3 interacting protein 1)
- PTGDR (prostaglandin D2 receptor)
- PTP4A2 (protein tyrosine phosphatase 4A2)
- PTPRF (protein tyrosine phosphatase receptor type F)
- PUM2 (pumilio RNA binding family member 2)
- RAB3GAP1 (RAB3 GTPase activating protein catalytic subunit 1)
- RBM15B (RNA binding motif protein 15B)
- REX1BD (required for excision 1-B domain containing)
- RNH1 (ribonuclease/angiogenin inhibitor 1)
- SATB1 (SATB homeobox 1)
- SLC37A4 (solute carrier family 37 member 4)
- TMEM109 (transmembrane protein 109)
- TOP2A (DNA topoisomerase II alpha)
- TPD52L2 (TPD52 like 2)
- TRAPPC11 (trafficking protein particle complex subunit 11)
- TRAPPC3 (trafficking protein particle complex subunit 3)
